Organism: Homo sapiens
Source: CM4AI KOLF21J CRISPRi Gene Perturbation Atlas, Harmonizome

Up-regulated genes (212):
ABCA4 ACOT9 ADRA1B AGTR1 AKR7A3 ALLC ALOXE3 ANGPT4 ANXA10 ANXA13 APOE ARL8A ARMCX5-GPRASP2 ARSF ASB11 ATOH7 ATP6V0D2 BFSP2 BHLHA9 BMP2K C5orf52 C5orf58 CALHM1 CAMK2A CD79A
CD8B CFAP276 CHRNA2 CHRNA6 CHRNA9 CLDN14 CLDN16 CLEC18C CLEC4F CLPTM1 COL15A1 CPA2 CRH CRHR1 CRYL1 CST1 CTR9 CXCL14 CXCR2 CXorf58 CYP4F8 DBNL DDX53 DHH DKKL1
DLX3 DPP9 DRD1 DUSP8 ELL3 EML2 EPSTI1 ETNPPL FABP12 FAM237A FBF1 FCMR FGF7 FGFBP2 FOXC1 FRA10AC1 FUT3 GABARAPL2 GFRAL GLT6D1 GOLGA6D GPR151 GPR26 GRAP GRXCR2
GYPB H1-6 H2BC3 H2BK1 HAO2 HBZ HCRTR2 HK3 HMGB4 HOMER2 HOXC13 HRCT1 HRH1 HS1BP3 IL37 IL40 IL6 IL6ST IQCF1 IRX5 ITPRID1 KAZALD1 KBTBD8 KCNA5 KCNC2
KCNE4 KDM4D KHDC1L KIAA1755 KLF2 KLK7 KMT5C KRT19 LGSN LIPK LOXL4 LPCAT4 LRRC34 LRRC74B LYRM2 MBP MGARP MISP MKRN3 MMP9 MYO1G NANOS2 NEU4 NMUR2 NOX1
NPR3 NR0B1 NR1H4 NR4A3 NSUN2 NYX OC90 OPRL1 OR10H1 OR14A2 OR2J2 OR51B5 OR52N2 OTOP1 OVOL3 PABPC1L2B PCGF1 PDE6C PDE6H PGM1 PHF24 PRB1 PTPMT1 RB1 RECQL4
RFESD RFPL2 RHCG RHOXF2 RNF113B RNF145 RNF19B RTN4RL1 RXRA S100A2 S100G SCML4 SERINC1 SERPINA12 SHB SIGLEC9 SLC22A25 SLC26A4 SLC30A2 SLC38A3 SLC52A1 SLC6A17 SLCO2B1 SLX1B SMPD1
SNRK SOHLH2 SPATA2L SPMAP2L SPNS1 SSMEM1 SUPT3H TBATA TBC1D10C TBC1D3L TCEANC TDO2 TFF2 TMEM100 TMEM191B TPPP TREH TRIM42 TRPC4 TRPC7 TTC9B TUBE1 TXNDC8 UBE2Z UCN
URAD VRK1 VXN WASHC3 WFDC9 XKR3 YPEL4 ZAP70 ZNF16 ZNF234 ZNF474 ZSCAN12

Silenced gene: FOXQ1
